Set: CPC006 VCAP 6H-np-001236-40.0
Species: Homo sapiens
Database: Enrichr library LINCS L1000 Chem Pert
Set type: genes differentially expressed after treatment with a drug or compound
Resource: https://clue.io/

Up-regulated or higher (59):
- STX1A (syntaxin 1A)
- THAP12 (THAP domain containing 12)
- ITGB1BP1 (integrin subunit beta 1 binding protein 1)
- BCL6 (BCL6 transcription repressor)
- PKP3 (plakophilin 3)
- TM4SF1 (transmembrane 4 L six family member 1)
- PLIN3 (perilipin 3)
- CFAP45 (cilia and flagella associated protein 45)
- WSB1 (WD repeat and SOCS box containing 1)
- PKIG (cAMP-dependent protein kinase inhibitor gamma)
- STK38 (serine/threonine kinase 38)
- LAP3 (leucine aminopeptidase 3)
- NPR1 (natriuretic peptide receptor 1)
- CCDC144A (coiled-coil domain containing 144A)
- ZNF10 (zinc finger protein 10)
- TAF4 (TATA-box binding protein associated factor 4)
- PRKCI (protein kinase C iota)
- ABCA1 (ATP binding cassette subfamily A member 1)
- ABCC5 (ATP binding cassette subfamily C member 5)
- GTPBP8 (GTP binding protein 8)
- P2RY13 (purinergic receptor P2Y13)
- ASPN (asporin)
- MBNL1 (muscleblind like splicing regulator 1)
- DLGAP4 (DLG associated protein 4)
- ERAP1 (endoplasmic reticulum aminopeptidase 1)
- H2BC8 (H2B clustered histone 8)
- NOTCH1 (notch receptor 1)
- COMMD8 (COMM domain containing 8)
- CDC42EP4 (CDC42 effector protein 4)
- IGHM (immunoglobulin heavy constant mu)
- C6orf47 (chromosome 6 open reading frame 47)
- MLNR (motilin receptor)
- TAX1BP1 (Tax1 binding protein 1)
- APBB2 (amyloid beta precursor protein binding family B member 2)
- ETV2 (ETS variant transcription factor 2)
- ITGA5 (integrin subunit alpha 5)
- APOE (apolipoprotein E)
- DSG2 (desmoglein 2)
- INF2 (inverted formin 2)
- IL17RB (interleukin 17 receptor B)
- ATP2A2 (ATPase sarcoplasmic/endoplasmic reticulum Ca2+ transporting 2)
- CLCN7 (Cl-/H+ antiporter 7)
- MPP3 (MAGUK p55 scaffold protein 3)
- ING1 (inhibitor of growth family member 1)
- NPDC1 (neural proliferation, differentiation and control 1)
- MOG (myelin oligodendrocyte glycoprotein)
- ITPR1 (inositol 1,4,5-trisphosphate receptor type 1)
- FERMT2 (FERM domain containing kindlin 2)
- P2RY2 (purinergic receptor P2Y2)
- COL4A3 (collagen type IV alpha 3 chain)
- CASQ2 (calsequestrin 2)
- NAXD (NAD(P)HX dehydratase)
- LAMA2 (laminin subunit alpha 2)
- XK (X-linked Kx blood group antigen, Kell and VPS13A binding protein)
- ARHGAP22 (Rho GTPase activating protein 22)
- CBFA2T2 (CBFA2/RUNX1 partner transcriptional co-repressor 2)
- BATF (basic leucine zipper ATF-like transcription factor)
- BAZ2A (bromodomain adjacent to zinc finger domain 2A)
- IQGAP1 (IQ motif containing GTPase activating protein 1)

Down-regulated or lower (43):
GDI2, FGA, NALF2, ACO2, RFPL2, CELSR3, GOSR2, SSTR3, GP9, SATB1, CSPG4, SLC3A2, ATP2C2, BABAM2, SIKE1, ADGRB3, SLC22A1, CYB561D2, TOR1A, ST3GAL5, CALM1, CCDC25, CD164, CYP51A1, HEATR1,
PLXDC1, RETREG2, BEX4, ARF1, ARHGAP35, RPL18, ATP7A, PKLR, RGS5, GNA15, PLXNA1, ARFIP1, ESS2, GIP, PSMG1, KIF18B, PRKACA, DAXX
